Organism: Mus musculus
Source: Enrichr library HDSigDB Mouse 2021
Set type: gene signatures collected for Huntington's disease research
Resource: https://www.hdinhd.org/

Genes (105):
Aig1, Ak9, Alkbh7, Apaf1, Arpp19, Asap1, Atad2, Atf7ip, Baz2b, Blcap, Bloc1s4, Brms1, Casp9, Cbx5, Ccdc181, Cd80, Cdca2, Cdsn, Chn2, Clybl, Cntnap2, Dgkz, Dkkl1, Dnajc17, Dync1i2,
Efnb3, Fam216a, Fancl, Farp1, Fermt2, Fig4, Fxyd6, Fzd10, G6pc3, Gins1, Gpn3, Gpr108, Greb1, H2ac22, H2ac4, H3c13, Hnrnpa1, Hpcal1, Htt, Huwe1, Hyi, Ikbip, Impdh1, Jakmip3, Jmjd1c,
Kctd9, Krt82, Lrp2, Lrrc28, Lsm5, Meiob, Mir423, Mphosph6, Mrpl3, Nop58, Nphp4, Npy1r, Nsrp1, Oca2, Ovol1, Pcdhb17, Pdha1, Pdha2, Per3, Ppp2r3a, Prdm9, Prr14l, Psd4, Pus7, Rabggtb,
Ranbp2, Rin1, Rpl14, Rpl32, Sec11a, Snd1, Spatc1, Spatc1l, Spats2l, Strn, Syce3, Syngap1, Tdrkh, Tead2, Tomm20, Trim45, Ttc23, Txlng, Uba1, Ubtd1, Uqcc2, Vav2, Xk, Xrcc2, Yap1,
Ybx2, Zcchc7, Zic5, Zmpste24, Znhit2

Gene set: Locuses With Decreased DNA Methylation In Parietal Lobe Region Of HD Vs Control GSE72778
Study: GSE72778
